Organism: Homo sapiens
Source: Enrichr library LINCS L1000 Chem Pert Consensus Sigs
Set type: genes differentially expressed after treatment with a drug or compound
Resource: https://maayanlab.cloud/sigcom-lincs/#/Download

Up-regulated or higher (246):
ABCC3, ABCC4, ABHD11, ABHD2, ACOT9, ACOX2, ACSL1, ADAM9, ADCY1, ADM, ADPRM, AGT, AKR1C1, AKR1C3, AP1S2, APLP2, APOBEC3B, AQP9, ATP13A3, ATP6V1D, ATXN1, BCL2L13, BNIP3, BSG, BST2,
C4BPA, CA2, CALCOCO2, CALR, CAMKK2, CAPN2, CASP7, CBX1, CCL22, CCND2, CD151, CD70, CD74, CD86, CDC42BPA, CDC50A, CDK5RAP3, CFB, CHMP4A, CHMP5, CHN2, CHST2, CLNS1A, CLTA, COL4A5,
COMMD3, COPA, CP, CTSE, CXCL10, CYB5A, CYB5R2, CYFIP1, DENND4C, DHRS7, DMXL2, DRAM1, DRC9, DSE, DVL3, EBI3, EFHD1, EFR3A, EIF1AX, EIF2S3, EIF4H, ELOVL5, EMC2, EPN2, EPS8,
FBXW2, FHIT, FKBP11, FLOT1, FTH1, GABBR1, GABRE, GANAB, GLUL, GNA11, GRB7, GSDME, GSTA4, GSTT1, HILPDA, HMG20B, HOXB2, HSPA8, IFI44, IFI44L, IFIT1, IFIT3, IFITM1, IFRD2, IGBP1,
IL10RB, IL13RA1, IL7R, IMPDH2, IPO13, ITGAV, ITGB1, KANK1, KAT2B, KIF20A, KLK11, KRAS, KYNU, LAMP3, LETMD1, LGALS3, LIMA1, LIMS1, LRIG1, LSM5, LUC7L3, LYPD1, MALT1, MCTS1, MDFIC,
ME2, MED15, MELK, MICU2, MKNK1, MOK, MRPS16, MRPS18B, MTMR11, MYOF, NAPA, NAT1, NCALD, NCOA4, NDNF, NFKBIB, NMD3, NPC2, NRIP1, OAS1, OAS2, OAS3, OLIG2, OXTR, PAK1,
PCLAF, PEA15, PHF11, PI4KA, PILRB, PKM, PLCXD1, PLIN2, PLIN3, PLPPR1, POLR1D, PPA1, PPFIBP2, PRKAG1, PSMD10, PTPRD, PUDP, QPCT, RAB13, RAB4A, RBM47, RBPMS, REV1, RFC2, RGL1,
RHOBTB3, RIN2, RNF167, RPL36AL, RSL1D1, RTP4, SEC61G, SERPINA1, SERPINA3, SFTPA2, SFTPB, SFTPC, SFTPD, SGMS1, SH2B2, SH3YL1, SHROOM2, SIGLEC15, SKP1, SLC1A1, SLC1A3, SLC22A4, SLC25A13, SLC26A2, SLC35F2,
SLC3A1, SMC1A, SMS, SMYD2, SNRNP70, SPAG9, SPINK2, SPRED2, SPRY2, SRP9, SSBP2, SSR2, STXBP6, TAGLN2, TBC1D8, TBL2, TFAP2C, TFPI2, TGFBI, TIMP1, TIPARP, TLE5, TLR4, TM4SF1, TM9SF3,
TMEM100, TMPRSS2, TNFRSF11B, TRAF3IP2, TRIP6, TWF1, TXNDC9, TYRO3, UBE3C, USP12, USP3, VBP1, VPS72, VWA1, WBP2, WNT5A, WNT5B, XBP1, YME1L1, ZIC1, ZNF692

Down-regulated or lower (247):
C7, TXLNA, KDM3A, SAMSN1, NKG7, KRT19, ZMYND8, EEF1A2, DCN, CHIC2, KDM5D, CCNG2, PLXNA1, SYT1, NNMT, FYB1, E2F3, OGN, MYL9, SRPX, PCSK2, P2RY14, FBXO5, LAMP5, CDH11,
CXCL8, TUBA1A, ISL1, TGFBR2, CCL19, SLCO1B3, EDN3, DPYSL2, PRKACB, OAT, PDLIM5, AEBP1, ARG1, SELE, FMO1, PCDH8, SERPINB9, MT1F, ACKR3, MYC, DLD, KRT15, L1CAM, TFPI, SYNM,
PI3, PDLIM3, ID3, TSPAN13, CCL21, SDC1, PKP2, MMP7, GPM6B, FXYD6, ACOT7, COL10A1, HSPG2, PNP, RELN, SCAND1, PRNP, EIF1AY, CXCL14, SCAF4, FRMD4B, SCD5, EPCAM, HOPX, CALD1,
SLCO4A1, CRABP1, AHNAK2, U2AF1, DACH1, NFATC3, RGS4, FABP4, F2RL1, GAL, JCHAIN, HHEX, CEACAM7, ASPN, UBE2S, ABAT, RAB33B, ANXA3, HLA-DQA1, ADH1B, BAG4, ANOS1, INSM1, RRBP1, ARHGAP25,
PXDN, PUF60, ACD, CYBA, RNF144A, PTGIS, CRIP1, RRAGC, MATN2, CSTA, SFN, TACC1, PRR7, RBP1, DLK1, DDX3Y, CBLL1, ARG2, CNN1, TESC, EHF, PPP1R16B, SERPINB5, BEX3, LIPG,
MAB21L2, CYP4F3, GAS1, S100P, PERP, PNMA1, CIAPIN1, SLIT2, GREM1, CHRNA3, RPS4Y1, PTGER4, GPX2, SERPINB4, GIMAP4, PDGFRL, SPINT2, ANK2, SERPINF1, MYH11, PTBP2, ICAM2, ZBTB20, OGFRL1, NAP1L2,
RARRES2, TYROBP, DSP, KLHL21, CDH1, KRT5, MAP1B, SNAI2, TCN1, MEOX2, TRIM29, PAQR3, USP9Y, EPHB2, TBC1D16, CRISPLD2, NFATC1, KRT6A, GUCY1A1, PLN, POLR3B, KIF14, PCP4, DKK1, DCLK1,
ID1, MT1X, THBD, KRT14, LY75, RHOF, SLPI, GALNT3, CANT1, FST, MXRA5, CFD, GNAS, DUSP3, OLFM4, ODC1, LAMB1, FOXO1, NEFM, JAG1, HMGCS1, CCN2, RBM15, ANKS1A, VAT1,
CLIC3, TAGLN, BACH2, FRZB, GCH1, ZNF165, CTSK, HMGB2, KRT13, KIF1A, MBP, DES, KLF5, ANXA10, CXCL12, ZC3HAV1, BANK1, CRISP3, SH3BGRL3, DKK2, ENOPH1, FBXO11, CDH5, ADGRG6, FCGBP,
MTCL1, NAA40, SFRP4, ENPP1, SRGN, DBN1, FAM171A1, ATP2A3, PKP1, TACSTD2, PENK, AKAP12, IGF2BP3, CCDC91, RGS5, COL14A1, LEPR, ACTG2, DPT, VCAM1, CALB1, SPINK5

Gene set: Flucytosine
